CRCGN014_HEPG2_24H:J20
Homo sapiens, Harmonizome dataset Carcinogenome Chemical Perturbation Carcinogenicity Signatures

alpha-methyldopa sesquihydrate 40.0 um perturbation at 24 h in HEPG2 (Carcinogenome)

Set type: small molecule perturbation
Association: gene-small molecule perturbation associations by differential expression of gene following small molecule perturbation
Measurement: gene expression by L1000 assay

Increased expression (18):
- MLLT11 (MLLT11 transcription factor 7 cofactor)
- MNAT1 (MNAT1 component of CDK activating kinase)
- RRS1 (regulator of ribosome synthesis 1)
- TATDN2 (TatD DNase domain containing 2)
- SYNE2 (spectrin repeat containing nuclear envelope protein 2)
- PLSCR1 (phospholipid scramblase 1)
- HERC6 (HECT and RLD domain containing E3 ubiquitin protein ligase family member 6)
- FZD7 (frizzled class receptor 7)
- NOTCH1 (notch receptor 1)
- RPP38 (ribonuclease P/MRP subunit p38)
- KDM5A (lysine demethylase 5A)
- ATP11B (ATPase phospholipid transporting 11B (putative))
- IKZF1 (IKAROS family zinc finger 1)
- GPATCH8 (G-patch domain containing 8)
- SIRT3 (sirtuin 3)
- PRR15L (proline rich 15 like)
- PPARG (peroxisome proliferator activated receptor gamma)
- DCUN1D4 (defective in cullin neddylation 1 domain containing 4)

Decreased expression (18):
TLR4, CNDP2, YTHDF1, SLC7A5, CCNB2, RFC2, ZNF586, PLK1, CDKN1B, FASTKD5, CASP7, GDF15, OXA1L, MTA1, LDHD, PPP2R5E, PLEKHJ1, RNF167
